AE-17-IZ62_1uM
Homo sapiens, Harmonizome dataset NIBR DRUG-seq U2OS MoA Box Gene Expression Profiles

Dose=1uM, 5-(4-Meo-PH)-2H-pyrazole-3-carboxylic acid (3,4,5-tri-meo-benzylidene)-hydrazide (Novartis, 5726113)

Link: https://pubchem.ncbi.nlm.nih.gov/compound/5726113
Set type: drug perturbation
Association: gene-drug perturbation associations by differential expression of gene following drug perturbation
Measurement: gene expression by RNA-seq

Increased expression (11):
CAV1, CCL26, NAP1L1, GGT1, ARF6, MYL12B, ADAMTS1, KCNMA1, RPL35, MALSU1, PSMA7

Decreased expression (14):
TAGLN, S100A10, ID1, FDXR, LGALS3BP, ACTG1, CLU, PDLIM7, OS9, CALR, FLNA, UBL4A, CERCAM, L1CAM
